SCH-202676
Homo sapiens, Enrichr library LINCS L1000 Chem Pert Consensus Sigs

Set type: genes differentially expressed after treatment with a drug or compound
Resource: https://maayanlab.cloud/sigcom-lincs/#/Download

Up-regulated or higher (248):
AAMDC, ACSL1, ACTA2, ACTN1, ADAM12, ADH1B, AEBP1, AGTR1, AHR, AKAP12, ALDH1A1, ALG8, AMDHD2, AMIGO2, ANKRD10, ANO1, AP1M2, APOC1, AQP5, ARG1, ARGLU1, ASPN, ASRGL1, ATP5MC1, AZGP1,
BATF, BMP4, BPI, BTBD3, C1QTNF3, C3, CALB2, CALML5, CAMP, CAVIN3, CCN1, CD36, CD48, CD52, CD59, CDH11, CEACAM6, CEACAM8, CEMIP, CFB, CFH, CHN2, CHST11, CILP, CLC,
CLEC11A, CLEC2B, CLNS1A, CNIH1, CNN1, COL10A1, COL15A1, COL5A2, COMP, COX7A1, CPVL, CRISPLD2, CST1, CST2, CST3, CST4, CSTA, CTTN, CX3CR1, CYBB, DACT1, DCN, DEFA4, DHCR7, DMAC2L,
DPYSL2, DYSF, E2F2, ECM2, EMX2, ENPP1, ENPP2, EPYC, F5, FABP4, FADS2, FAP, FBN1, FDPS, FILIP1L, FMOD, FST, FUT8, FXYD3, FYB1, FZD2, GAB2, GADD45B, GALNT6, GAS1,
GCH1, GJA1, GOLGA8A, GPNMB, GPX2, GREM1, HAL, HLA-DPB1, HLA-DRB1, HOXB2, HOXB6, HOXB7, HSPA1A, HSPA6, IER5, IFRD2, IGF2BP3, IKZF1, INHBA, IRS2, ITGAM, JAG1, KCNE4, KCTD12, KCTD14,
KRT18, KRT19, KRT23, KRT7, KRT8, LAMA3, LANCL2, LAPTM4B, LCN2, LCP2, LMCD1, LRRC15, LTBP2, LTF, LXN, LY86, MAP2K6, MAST4, MEF2C, MEIS1, METRN, MFAP2, MFAP5, MGAM, MGST2,
MICAL2, MLPH, MMP11, MMP9, MNDA, MS4A6A, MYO1B, MYO7A, NARS2, NAXD, NEK7, NFATC3, NIT2, NNMT, NTS, NUAK1, OLFML3, P2RY13, PAK1, PAWR, PCNA, PDLIM3, PDLIM5, PFDN4, PLEKHB1,
PLK2, PLN, PLXNC1, PNMA2, POLA2, POSTN, PRB1, PRB4, PRG2, PRKACB, PTGER3, PTGES, PTGIS, PTS, PYCARD, QPCT, RAMP1, RARRES2, RESF1, RGS2, RGS4, RHOB, RPS27L, RRS1, RUNX1,
S100P, SCGB1D2, SCGB2A1, SCGB2A2, SERPINA3, SERPINB8, SERPINF1, SERPINH1, SFRP4, SGK1, SLC1A1, SLC38A2, SMARCB1, SMC1A, SNAP25, SNRK, SOX17, SPINT2, SPOCK1, STK10, STXBP2, SULF1, SULT1C2, SYNE1, SYT1,
TACSTD2, TAGLN, TBC1D4, TCN1, TESC, THAP12, THBS1, THBS2, TIMM9, TMX4, TNC, TNFRSF12A, TNFSF10, TNIK, TOX3, TPM4, TSPAN8, UCKL1, UVRAG, VCAN, VOPP1, WASHC4, WFDC2

Down-regulated or lower (246):
CNOT7, TNS1, MPPED2, CTSB, DEFB1, PRR5, SLC4A1, NR3C1, HMGB1, CEACAM7, PPM1B, TXN, FAM13A, MT1M, PPP2R2B, CWH43, CLIC3, SDC4, ABAT, ST6GAL1, MYBL1, ARHGEF18, OLFML2A, BPGM, CX3CL1,
KCTD9, MT1X, KRT6A, ID1, IL13RA2, SUPV3L1, MGLL, KAZN, CUX2, TRPS1, RBPMS, DPP4, PPP1R13B, CKB, LMO3, HLF, KLK12, PI3, ADK, CRCT1, MXI1, SLCO4A1, NLGN1, HOXC10, AQP1,
SLC2A4RG, MT1E, ACADSB, SLC6A8, ASS1, SERPINB4, CEP70, FNBP1, PEG10, SERPINB3, CLEC3B, PRKAR2B, NR3C2, HGSNAT, TAL1, XPO7, ACSM3, OLFM4, ADGRA3, MLLT3, BCAP31, COBLL1, PPARGC1A, MAL, FBXO11,
FOXF1, ADIRF, TNFAIP2, SLC35E3, SAT1, ADARB1, ADGRG6, LGALS1, CIT, IRAK1, FABP7, COL1A2, ABLIM1, TIMM17B, PLCB1, NBPF10, CES2, PCDH8, NES, ITM2C, UST, MXRA7, CLCA4, IGFBP5, COL6A2,
SIK1, LDOC1, CCDC28A, SERPINB6, TTC39A, SLC27A6, DLK1, SPINK5, PPL, TMPRSS11D, PRPF4, S100A2, MT1HL1, AQP3, DNMBP, G6PD, PDE2A, IGSF1, MT1F, CRNN, KYNU, NMU, CD38, KRT14, GPRC5A,
PEX11A, ERLIN2, ATP6AP1, NEMP1, SIRT3, HOPX, PLS3, KRT13, SLC2A1, ADCY9, PDGFD, PCK1, USP9Y, DDX3Y, CDH1, EHD2, RBM34, HMG20B, GABRP, SPRR1B, AOC1, LPL, PKP1, REPIN1, KDM5D,
BMP6, TFAP2C, ARG2, CREB3L2, PDCD4, CRABP2, RPS4Y1, RGCC, SLC26A3, TBC1D31, GPM6B, DHRS2, MET, APLP2, GABRE, RFTN1, SDC2, P3H2, DUOX2, CD177, TSPAN7, ATF3, MCTP2, RELB, SEMA4C,
VEGFA, SPRR3, GSE1, ABCC1, CPM, PLEKHM1, TMPRSS11E, NDRG1, BLNK, MALL, COL4A3, COL6A1, GNAS, GREB1, MAGEA3, CDO1, S100A7, FHL1, PLA2G2A, FCGBP, CD9, IL1RN, ZNF185, RHCG, MT1G,
NCAN, MT1H, CRYBG1, STC2, NTRK2, PPP2R5C, DLD, PTGS2, IDH2, JADE3, TNS3, LEFTY1, KCNJ16, AGRN, FOXG1, MAGEA6, LYN, PDE4B, PLAC8, RFC5, BMP2, NRIP3, SASH1, HILPDA, ZNF512B,
FN1, TUBB2B, SIPA1L1, CRABP1, TCF7L1, GRK5, EIF1AY, MATN2, KRT16, PGD, KRT15, CASP10, PEX11B, ALDH6A1, CRIP2, VTCN1, MARK4, KRT6B, CA4, CSGALNACT1, FGFR3
